Set: Oxaprozin_NCI-H1573
Species: Homo sapiens
Database: Harmonizome dataset Tahoe Therapeutics Tahoe 100M Perturbation Atlas
Description: Oxaprozin perturbation in NCI-H1573 cell line (Tahoe Therapeutics)
Set type: drug perturbation
Association: gene-drug perturbation associations by differential expression of gene following drug perturbation
Measurement: gene expression by RNA-seq

Increased expression (100):
- ERO1A (endoplasmic reticulum oxidoreductase 1 alpha)
- NAMPT (nicotinamide phosphoribosyltransferase)
- FAM13A (family with sequence similarity 13 member A)
- SPAG9 (sperm associated antigen 9)
- RBPJ (recombination signal binding protein for immunoglobulin kappa J region)
- NGLY1 (N-glycanase 1)
- HNRNPU (heterogeneous nuclear ribonucleoprotein U)
- RICTOR (RPTOR independent companion of MTOR complex 2)
- ADAM17 (ADAM metallopeptidase domain 17)
- SOD2 (superoxide dismutase 2)
- ELL2 (elongation factor for RNA polymerase II 2)
- PGK1 (phosphoglycerate kinase 1)
- FHIP1A (FHF complex subunit HOOK interacting protein 1A)
- KMT2E (lysine methyltransferase 2E (inactive))
- ARRDC3 (arrestin domain containing 3)
- UVRAG (UV radiation resistance associated)
- TPD52 (tumor protein D52)
- GSK3B (glycogen synthase kinase 3 beta)
- TOP1 (DNA topoisomerase I)
- OGA (O-GlcNAcase)
- UBA6 (ubiquitin like modifier activating enzyme 6)
- HELZ (helicase with zinc finger)
- ATP13A3 (ATPase 13A3)
- RNF145 (ring finger protein 145)
- USP9X (ubiquitin specific peptidase 9 X-linked)
- ZC3H11A (zinc finger CCCH-type containing 11A)
- PUM2 (pumilio RNA binding family member 2)
- KCMF1 (potassium channel modulatory factor 1)
- CAMTA1 (calmodulin binding transcription activator 1)
- TMEM165 (transmembrane protein 165)
- ERRFI1 (ERBB receptor feedback inhibitor 1)
- TXNRD1 (thioredoxin reductase 1)
- TSC22D2 (TSC22 domain family member 2)
- P4HA1 (prolyl 4-hydroxylase subunit alpha 1)
- PPP2R2A (protein phosphatase 2 regulatory subunit Balpha)
- KDM6A (lysine demethylase 6A)
- UBE2D3 (ubiquitin conjugating enzyme E2 D3)
- NUP58 (nucleoporin 58)
- RNMT (RNA guanine-7 methyltransferase)
- WDR45B (WD repeat domain 45B)
- MATR3 (matrin 3)
- PRRC2C (proline rich coiled-coil 2C)
- LMO7 (LIM domain 7)
- ECT2 (epithelial cell transforming 2)
- BRWD1 (bromodomain and WD repeat domain containing 1)
- SMG1 (SMG1 nonsense mediated mRNA decay associated PI3K related kinase)
- MXI1 (MAX interactor 1, dimerization protein)
- STRN3 (striatin 3)
- NPTN (neuroplastin)
- ANKRD10 (ankyrin repeat domain 10)
- NCKAP1 (NCK associated protein 1)
- PCBP2 (poly(rC) binding protein 2)
- ARID2 (AT-rich interaction domain 2)
- SEMA4B (semaphorin 4B)
- ZFC3H1 (zinc finger C3H1-type containing)
- USP3 (ubiquitin specific peptidase 3)
- BRWD3 (bromodomain and WD repeat domain containing 3)
- ANO6 (anoctamin 6)
- PTPN12 (protein tyrosine phosphatase non-receptor type 12)
- RPS6KA3 (ribosomal protein S6 kinase A3)
- SLMAP (sarcolemma associated protein)
- MKI67 (marker of proliferation Ki-67)
- SEPTIN2 (septin 2)
- YWHAZ (tyrosine 3-monooxygenase/tryptophan 5-monooxygenase activation protein zeta)
- RAP1B (RAP1B, member of RAS oncogene family)
- PPP6R3 (protein phosphatase 6 regulatory subunit 3)
- SUCO (SUN domain containing ossification factor)
- CYLD (CYLD lysine 63 deubiquitinase)
- KDM2A (lysine demethylase 2A)
- KANSL1 (KAT8 regulatory NSL complex subunit 1)
- AP3S1 (adaptor related protein complex 3 subunit sigma 1)
- RLF (RLF zinc finger)
- MARK3 (microtubule affinity regulating kinase 3)
- CSNK1A1 (casein kinase 1 alpha 1)
- TFG (trafficking from ER to golgi regulator)
- ARL8B (ARF like GTPase 8B)
- VEZT (vezatin, adherens junctions transmembrane protein)
- INSIG2 (insulin induced gene 2)
- CTNNA1 (catenin alpha 1)
- MARF1 (meiosis regulator and mRNA stability factor 1)
- NFKBIA (NFKB inhibitor alpha)
- LAMC2 (laminin subunit gamma 2)
- HOOK2 (hook microtubule tethering protein 2)
- BTAF1 (B-TFIID TATA-box binding protein associated factor 1)
- RUNX1 (RUNX family transcription factor 1)
- DSCAM (DS cell adhesion molecule)
- ARHGEF12 (Rho guanine nucleotide exchange factor 12)
- WAC (WW domain containing adaptor with coiled-coil)
- RAB6A (RAB6A, member RAS oncogene family)
- YEATS2 (YEATS domain containing 2)
- ANXA5 (annexin A5)
- TENT2 (terminal nucleotidyltransferase 2)
- PTPRJ (protein tyrosine phosphatase receptor type J)
- H1-0 (H1.0 linker histone)
- PDE8A (phosphodiesterase 8A)
- KDM3A (lysine demethylase 3A)
- TM9SF2 (transmembrane 9 superfamily member 2)
- DDX6 (DEAD-box helicase 6)
- PPFIA1 (PPFI scaffold protein A1)
- KDM5B (lysine demethylase 5B)

Decreased expression (100):
EGFR, GAPDH, TMSB10, MT2A, THSD4, EGR1, INTS6, S100A10, RPLP1, ACTG1, CEACAM6, RPL35A, CST3, FTH1, PITPNC1, SHANK2, ASPH, RPS25, RNF213, AGAP1, MCL1, RPL37A, EFNA5, CEACAM5, HSP90B1,
RPS8, EIF2AK2, TPT1, STAT1, EXT1, RPS6, RAD51B, CXCL8, IMMP2L, ZSWIM6, RPL34, RPL31, FTL, LGALS12, RPS23, IFI6, NABP1, CALM1, RPL11, HSP90AA1, SCEL, RPS12, RPS29, CCSER1, GRAMD1B,
S100P, FOXP1, CCND1, KRT7, RPL23, RPS27A, RPLP2, TNS3, PHLDB2, SP100, SEC61G, HLA-B, RPL19, SLC38A2, IGFBP3, RPS3, RPS27, CUX1, RPS24, OSMR, CMIP, CAV1, AREG, LPP, RIMS2,
S100A11, RPS13, NAALADL2, PDE4D, ZBTB20, SMYD3, RPS17, RPL17-C18orf32, LOC112694756, VCL, BRIP1, RPL37, SLC16A3, HMGA1, RPL30, PDLIM5, RPS14, EIF4G3, PTPRM, PARP14, RPL36, NTSR1, CEMIP, RPS16, BPTF
